# Sildenafil-2.5 mg/kg in Water-Rat-Liver-1d

Organism: Rattus norvegicus
Source: Enrichr library DrugMatrix
Set type: genes differentially expressed in rat or human cells and tissues after a compound
Resource: https://ntp.niehs.nih.gov/drugmatrix/

Up-regulated or higher (293):
Arg1, Mtarc1, Hmox1, Lrp11, Scp2, Crym, Plau, Hspe1, Hsd17b2, Ppdpf, Glyatl2, Chst10, Slc25a10, Inhbe, Rps3a, Ran, Timm17a, Cyp1a2, Mag, Ppp4r3a, Acp3, Sds, Slc2a2, Cyp3a18, Usp5,
Scoc, Rnd2, Psmd3, Ang, Arl1, Acadvl, Cyp7a1, Dazap1, Gdi2, Nptxr, Oxa1l, Cyp2e1, Slc22a1, Tmem14c, Rida, Ebpl, Capn15, Baat, Proc, Alad, Papss1, Ube2g2, LOC120101643, Mtss1, Ibsp,
Hmga2, Cib1, Fdft1, Ciao2a, Polr2i, Sert1, Tmem126a, Rps11, Orm1, Irf9, Prph, Klkb1, Cxcl12, Pfkfb1, Mrps18b, Trim28, Clu, Trir, Higd2a, Eif4a1, Atp5po, Ninj1, Hprt1, Adi1, Fth1,
Os9, Amacr, Degs1, C4bpa, Grpel1, Eif2s2, Aox1, Cldn3, Fabp7, Pabir1, Cox7b, Mfsd2a, Cyp3a23-3a1, CES5, Gadd45gip1, Tacr1, Babam2, Serpind1, Atp6v0b, Tat, Btf3, Stap2, LOC679725, Eif4e2, Jtb,
Rps15, Ube2v2, Rcl1, Hspb8, RGD1561181, Hoga1, C4bpb, Ndufb11, Ppp1ca, Dpys, Pigu, Cnpy3, Mrpl53, Iah1, A2m, Luc7l2, Fmo1, Fgb, Abcc6, Rpl18, Psmb10, Shmt2, Hadh, Sc5d, Mvk,
Cxcl1, Rad23b, Cept1, Copb2, Hmgcr, Fcna, Glod5, Suclg1, Vps29, UGT1A6, Zeb1, Mpst, Smim14, Fmo5, Popdc2, Uxt, Acox2, Plg, Lrp1, Nlgn2, Arf5, Sdf2l1, Cp, Serpina3n, Cd63,
Sephs2, Fetub, Stat3, Cela1, Itih4, Asgr2, Mrps5, Pfdn1, Rps19, Pacsin3, Cyb5a, Serping1, C1qa, Psma2, Pbld1, Calm2, Rdh16, Adh1c, Cpq, Rpl39, Tmem256, Farsb, Hp, Slc6a13, Trap1,
Dio1, Abcb11, Rraga, Nr1i2, Icam1, Ung, Slc66a2, Rpl6, Klc4, S100a9, Bcas2, Nr1h3, Ubr4, Tnf, Mgat3, Emc3, Nubp1, Apoa2, Wfdc2, Kdelr1, Gch1, Srm, Slc27a2, Larp4b, Akr1c14,
Tp53i13, Rps20, Smad5, Hadhb, Sult2a1, Pxmp4, Sars1, Tars1, Hspa8, Banf1, Cstb, Tpsb2, Tns1, Nherf1, Serpina3m, Hacl1, C1qc, Tm4sf4, Pck1, Apoa5, Rpl23, Gcgr, Sult1a1, Lurap1l, Khk,
Rrbp1, Eef1b2, Pop5, Clta, Rps10, Pxmp2, Manf, Psmd6, Timm8a1, Rpl29, Apoc1, Psmb4, Atp5f1d, Sec11a, Nedd4l, Hspa5, Eif2s1, Selenow, Pts, Slc38a3, Abhd14b, Arf4, Gne, Bsg, Cyp51,
Sar1b, Pklr, Araf, Msmo1, Apoa1, Gys2, Ehhadh, Decr1, Nr0b2, Shb, Pccb, Rps17, Slc40a1, Mcee, Adh4, Gdf15, Dmgdh, Mat1a, Cox19, Kmt2b, Zfp354a, Tbca, C3, Pfdn5, Nlrp6,
Gamt, Gabarap, Churc1, Cpt1a, Msrb1, Fh, Rdh5, Hpn, Kcnt1, Vmp1, Rack1, Txn1, Cfi, Mbl1, Mrpl28, Smim26, Dnaja2, Puf60

Down-regulated or lower (307):
Ldhd, Asgr1, Nfatc4, Cdc42, Notch2, Pigr, Sptbn1, Psme4, Pttg1ip, C9, Rpl32, Lamp2, Hnrnpm, Ttc19, Mxd4, Tprg1l, Rnase4, Zfp260, Uqcrc2, Nipsnap3a, Rcbtb2, Nfe2l2, Pon1, Otc, Cavin3,
Adipor2, Acsl4, Mgst1, Sod2, Slc22a18, Rai14, Shfl, Enpp1, Sparc, Papss2, Vps25, Hsd17b6, Gnmt, Pex13, Chchd3, Ftcd, Eif5, Cdh1, Clpx, Sypl1, Cyp2c11, Rps6, G6pc1, Prdx1, Txnip,
C2, Kdelr2, Peli1, Tmed9, Cmtr1, Dnajc15, Insig2, Nek7, Acaa1b, Retsat, Cdh17, Pex5, Acadl, Xpo7, Emc10, Dstn, Rpl12, Nipsnap1, Slc7a12, Lman1, Slc10a1, Hmgn1, Lhpp, Adhfe1, Gucy1b2,
Auh, Immt, Bkgd, Bud23, Ddx6, Plin3, Asic3, Havcr1, Hacd2, Selenoi, Ttc13, Tln1, Tubb4b, Znrf1, Ankrd13c, Selenof, Ppp1r3c, Wdr1, Fbxw5, Cxxc5, Cdo1, Fbxo7, Comt, Cops9, Mtarc2,
Slc25a30, Mrps33, Rps8, Hrg, Vps51, Eif3h, Cideb, Ugt2b15, Sult1e1, Tbce, Cth, Ttn, Pdcd2, Gstt3, Ltap1, Abhd8, Adtrp, Enpp3, Stt3b, Egfr, Pgap6, Tmem97, Pgam1, Cdc50a, Secisbp2l,
Itm2c, RGD1564906, Dusp3, Lypla2, Ostf1, Etf1, Gckr, Tgoln2, Ndufa3, Nr1h4, Sumo3, Ndufv2, Selenop, Acad8, HSD3B, Serpina3c, Tmem205, Psma5, Mrfap1, Fads1, Rrp7a, Gsta2, Anp32a, Tnfsf12, Cyp2c6,
Kcna2, Tln2, Wbp1l, Psme1, Tmbim6, G0s2, Atp5pb, Nsdhl, Ei24, Vamp4, Ctsf, Aif1, Itih3, Abi1, Stac3, Pnrc1, Tmed10, Nrep, Ahcy, Rab38, Uqcrh, Tmem50a, Creg1, Ghdc, Psmb3,
Pacc1, Osgin1, Mrpl15, Fasn, Slco2b1, Cyp2c22, Psmg1, Tmem176a, Pah, Atp6ap2, Dusp7, Ndufb8, Rnls, Alb, Sdhb, Katnbl1, Nomo1, Cpb2, Phb2, Pmpca, Acads, Ethe1, Mpc1, Uso1, Dram2,
Adora3, Akr1d1, Plpp3, Hao2, Ppa1, Tfrc, Hal, Qki, Kynu, Cpped1, Erlec1, Hsd17b10, Wdr13, Tspan12, Psma4, Sec11c, Dhrs1, Klf9, Nt5e, Bckdhb, Dusp2, Pdia3, Akr7a3, Grhpr, Nfib,
Aldh6a1, Spp2, Gbe1, RGD1565157, Sigmar1, Enpep, Gck, Pmvk, F5, Eif5b-ps1, Cyp2f4, Tsen34, SULT1C1, Cd14, Ehd1, Smpd1, Serpini2, Napa, St3gal6, S100a16, Etnk1, Zfp36l1, Socs2, Cops4, Ephx1,
Rbp1, Gstm1, Tmem53, Tm9sf2, Apcs, Ccdc47, Kmo, Pon2, Prodh2, RGD1309362, Osbpl9, Srd5a1, Acp2, Acsl1, Rnaset2, Upb1, Arhgef19, Fyttd1, Nnt, Use1, Dab2ip, Nus1, F10, Fah, Hexa,
Avpr1a, Pdia4, Ier2, Ldhal1, Trappc2l, C13h1orf115, Tsku, Sdf4, Lypla1, Maob, Fcgrt, Gpha2, Rarres2, Ldha, Tpt1, Atp5f1a, Tmed7, Acat1, Kank1, Dnajc3, Acly, Nme2, Swi5, C1qbp, P4hb,
C17h6orf62-ps1, Atp5mc3, As3mt, Gars1, Rbm8a, Fahd2a, Sod1
